# Tmem173 KO mouse GSE61835 sample 1699

Organism: Mus musculus
Source: Enrichr library Gene Perturbations from GEO
Set type: genes differentially expressed after knockdown, knockout, mutation or overexpression of the named gene
Resource: http://www.ncbi.nlm.nih.gov/geo/

Up-regulated or higher (321):
Abcc1, Acadm, Adgre1, AF251705, Alas1, Aldh9a1, Alox5ap, Anp32b, Anxa3, Anxa5, Apobec1, Apoe, Aprt, Arg1, Arhgdib, Asah1, Atp5f1a, Atp5f1d, Atp5mc3, Atp5pd, Atp5pf, Atp6ap1, Atp6v0d1, Atp6v1f, Bax,
BC094435, Blvra, Blvrb, C1qa, C1qb, C1qbp, C1qc, Calm2, Cat, Cbfb, Ccl17, Ccl6, Cct2, Cct5, Cct6a, Cd300lb, Cd48, Cd68, Cd81, Cd9, Cdk2ap1, Cfp, Ciao2a, Clec4a2, Clec4a3,
Clec4d, Clec7a, Clptm1l, Cnbp, Colgalt1, Comt, Coro1a, Cotl1, Cox4i1, Cox6b1, Cox6c, Cox7a2, Cox7a2l, Creg1, Crip1, Csf1r, Cst3, Ctsd, Ctsh, Cyb5a, Cyba, Cytip, Ddx3x, Degs1, Dhx15,
Dmac1, Dnajc15, Ear12, Edf1, Eef1b2, Eef1e1, Eef1g, Efhd2, Egr2, Eid1, Eif3a, Eif3f, Eif3g, Eif3i, Eif4a1, Eif5, Eif5a, Elovl1, Elovl5, Emb, Emg1, Emp3, Erh, Erp29, Etfb,
Fabp5, Fau, Fbl, Fcgr2b, Fcgr3, Fh1, Fn1, Fos, Gclm, Gcsh, Gdi2, Gltp, Glud1, Gm10268, Gm10269, Gm10709, Gm11847, Gm12191, Gm12508, Gm13363, Gm13430, GM19558, Gm2a, GM3601, Gm5526,
Gm5643, Gm6402, Gm8225, Gm8615, Gpi1, Gpx1, Gpx4, Gsto1, Gstp1, Gusb, H2az1, H3f3a, H3f5, Hexa, Hint1, Hmgb1, Hmgcs1, Hmgn1, Hnrnpa0, Hnrnpll, Hnrnpu, Hspd1, Hvcn1, Idh1, Ifi30,
Ifngr1, Igf1, Itgb2, Jtb, Klk1b11, Klk1b9, Kpna2, Lgals1, Lgals3, Lgmn, Lipa, Litaf, LOC100048552, LOC100503055, LOC100504949, LOC630855, Lpar6, Lpl, Lrrc58, Mapkapk3, Mcfd2, Mcub, Mdh2, Mmp12, Mmp8,
Morf4l1, Mpc1, Mrc1, Mrfap1, Mucl1, Naca, Ncf2, Ndufa13, Ndufa2, Ndufs8, Neat1, Nhp2, Nme1, Nme2, Npm1, Ear2, Oaz1, Oaz1-ps, P4hb, Pacsin2, Pcbp1, Pdpn, Pebp1, Pgd, Picalm,
Pira1, Plxnd1, Polr2k, Ppia, Ppp1ca, Ppp1cc, Psmd6, Ptges3, Ptpn1, Pygl, Ran, Rbbp7, Retnla, Rhoq, Rilpl2, Rnf128, Rnf149, Rpl10, Rpl10a, Rpl13, Rpl14, Rpl14-ps1, Rpl15, Rpl17-ps10, Rpl17-ps9,
Rpl18, Rpl18a, Rpl19, Rpl21, Rpl22, Rpl26, Rpl27, Rpl28, Rpl3, Rpl31-ps12, Rpl31-ps17, Rpl32, Rpl35, Rpl35a, Rpl36, Rpl36al, Rpl36a, Rpl37rt, Rpl38, Rpl39-ps1, Rpl4, Rpl6, Rpl7a, Rpl8, Rplp0, Rplp2,
Rpn1, Rps10, Rps11, Rps14, Rps15, Rps15a, Rps16-ps2, Rps17, Rps18-ps6, Rps2, Rps27a, Rps27l, Rps3a1, Rps5, Rps6-ps4, Rps7, Rps8, Rpsa, Rrs1, S100a4, S100a6, S100a8, Saraf, Cd36, Selenop,
Set, Sh3bgrl3, Gda, Slc25a5, Snrpb, Snrpd2, Snrpe, Snx17, Snx3, Spint1, Sptssa, Srsf1, Srsf5, Srsf9, Sumo2, Taf9-ps, Taldo1, Tcp1, Tgfbi, Timm23, Tm6sf1, Tmco1, Tmem126a, Tmem14c, Tmem165,
Tmem176b, Tomm20, Tomm5, Tprg1l, Trf, Tuba1a, Tuba4a, Tubb5, Tyrobp, U2af1, Ugt1a10, Uqcrc1, Vcp, Vdac2, Vti1b, Washc5, Xbp1, Ybx3, Ywhab, Zfp36l1

Down-regulated or lower (279):
Usp25, H2-T22, Stat1, Dbnl, Sppl2a, Ifitm3, Ifi202b, Gm9706, Ifit2, Cd86, Dram1, Samd9l, Slc15a3, Lap3, Cd300lf, Prdx1, Helz2, Rigi, Ccl5, Parp9, Ifnb1, Fcgr4, Fmnl2, Ptx3, Slfn3,
Tor3a, Igkv6-23, Dync1i2, Nmi, Irgm2, Tmbim6, Gbp3, Mmp13, Tlr3, Stx11, Eif2ak2, Saa3, Parp14, Rtp4, Lgals3bp, Ncf4, P2ry14, BC100530, Cpeb4, AI607873, Icam1, H2-Q6, Sap30, Atf3, Parp12,
Kdr, Fpr2, Ifi27l2a, Marchf5, Isg20, Ifi209, Cd164, Psme1, Stfa3, BC023105, Zup1, Bst2, Mxd1, Ch25h, Il7r, Ms4a6d, Gch1, Usb1, Pnp2, C3, Il15, Casp1, Ccl7, B3gnt2, Ifi35,
Hspa1b, Olr1, Dek, Cd69, Ccl4, Oasl1, Samhd1, Cxcl9, Slc7a2, Ly6i, Igtp, Trim30d, Trim30a, Irgm1, STXBP3A, Hck, Ccnd1, Plpp3, Ube2e1, Rnase2a, Peli1, Aldh1b1, Casp7, Katna1, Themis2,
Slc7a8, Aida, Sat1, Plec, Oas1a, Tgm2, Fgl2, Iigp1, Tor1aip2, Tap2, Rbm7, Ifi44, Cited2, Clic4, Mndal, Wfdc21, Akr1a1, Cd200r4, Selenow, Tapbp, Cdkn1a, Cd1d1, Ifi203, Ly6c1, Il1a,
Ifna4, Ifi47, Calhm6, Ldha, Ifih1, Ehd4, C2, Psmb10, Dcstamp, Ms4a6b, Mx2, Rgs2, Coxfa4l3, Mertk, Sdc4, Rnf19b, Enpp4, Serpinb9, Glrx, Snx2, Upp1, Mt2, Slco3a1, Sowahc, Mlkl,
Mx1, Ccrl2, Ifit1bl1, Plac8, Inhba, Mdfic, Gvin1, Slfn4, Gbp2, Serpinb2, Ifi44l, Plaat3, Gm20559, G3bp2, Txn1, Ifit1, Ccl3, Chmp4b, Gbp10, Oasl2, Klf6, Nlrc5, Trim25, Prdx5, Cd40,
Ly6a, Ms4a4c, Sgk1, Cxcl11, Ccl12, Tnf, Cst7, Psme2, Trim21, Basp1, Il12b, Ifna2, Marcksl1, Fndc3a, Cxcl10, Il1rn, Xaf1, Mier3, Tent5a, Fcgr1, Bst1, AW112010, Treml6, Phf11d, Casp8,
Clec4e, Slc2a6, Tgtp1, Rapgef2, Hmox1, Nt5c3, Tspo, Cmpk2, Ctsc, Tnfsf10, Tagap1, Gbp6, Stfa2l1, Hk3, Zbp1, Isg15, Rgs1, Ca2, Pnp, Il6, Dtx3l, Irf7, Bnip3, Ddx60, Insl6,
Xdh, Grina, Cflar, Gng12, Lgals9, Shisa5, Rnf213, Acsl1, Lamp2, Map2k1, Psmb8, Atrip, Acod1, Ms4a6c, Procr, Myd88, H3f3b, S100a10, Tor1aip1, Daxx, Tank, Rap2c, Serpina3g, Gbp2b, Cept1,
Ifit3, Dck, Ly6e, Jak2, Psmb9, Vim, Hpse, Usp18, Phc2, Gnb4, Herc6, Ifi204, Ccl2, GM19420, Ccnd2, Cd274, Slfn5, Ifi211, B2m, Rsad2, Ca4, Il2rg, Gbp7, Slc2a1, Cap1,
Prdx6, H2-T23, Irf1, Clec2d

Study: GSE61835
